Organism: Homo sapiens
Source: Harmonizome dataset CM4AI KOLF21J CRISPRi Gene Perturbation Atlas
Set type: gene perturbation
Association: gene-gene perturbation associations by differential expression of gene A following perturbation of gene B
Measurement: gene expression by RNA-seq

Increased expression (293):
MMP3, GNRHR, FOXJ1, CCDC92, HAS1, TMEM225B, TMEM238L, FERMT3, DLX3, TMT1B, CRYGA, MSX2, PSORS1C2, PDGFRA, CPO, C16orf54, CHRM2, C12orf42, SH3TC2, KRTAP5-11, FAM222A, NOTCH4, CITED1, ZNF98, SCARA5,
CNR1, PRPH2, SLC22A16, NKX3-1, SPINT4, BOD1L2, ATP13A4, R3HDML, ASCL5, FPR3, IRX1, OR10K1, SULT6B1, CES3, MAS1, MIP, MYL3, KISS1R, TMC3, SFTPB, PTH, SOAT2, IFNK, SLC34A2, TMEM45B,
MS4A5, SYT15, PRDM7, IMPG2, LY6K, PAPOLB, CHP2, TGM1, SERPINC1, HNF1B, CPED1, GPRC5A, ADAM29, PPP1R3G, PADI6, TGM2, PTTG2, TMEM86B, LGALS2, ZSCAN5B, TREM1, ADTRP, LGALS7B, TMEM191C, TMEM100,
MTTP, PTGDR2, SLC6A2, SLC22A13, SIRPB1, ECEL1, OR52H1, LRRTM2, BTN1A1, CELF3, HCRTR1, FAM180A, LOC107986837, TUBA3D, UPB1, NPSR1, PCDHB14, PRODH, LRRC10B, LCN12, TMEM233, S100A1, S100A5, TMPRSS11A, SIX1,
CFHR2, GSG1, ADAMTSL2, APOA2, DAO, CD48, SEMA5A, CA6, CALCA, ASMT, C10orf67, ENPP6, PCDHA7, OR14A16, TTC9B, H4C12, FCRLB, LOC124906010, NTN5, PNMA8C, KRT222, PRSS33, LY9, UBXN10, PLCD4,
MXRA8, FGR, AGXT2, P2RX3, PATE4, C8orf89, KLK14, SST, KLK7, UTS2B, PTPN22, SPEF1, MYH7B, DUSP13B, COXFA4L2, PLA2G5, EOMES, TEX29, ADRA2B, BHLHA15, CCDC175, CCDC170, OR52N1, FOXS1, UNC5C,
ACSS1, LY6G6D, SLC25A31, SLC25A34, ROS1, NAT1, GPR150, LINC02762, TEX53, ADCY4, OR9H1, ITGAL, ENTPD2, GPBAR1, MYH3, ACSM1, ALX4, PDCD1, MCHR1, ZAR1, TMEM150B, ECE2, FOXP2, SPATA31C2, SUN3,
PLGLB1, MYL5, NACA2, ACSL5, CDC42SE1, APOBEC3A, SLITRK1, DAND5, SLC7A4, MUSTN1, ERVW-1, EBF4, SCT, SLC52A1, PLET1, LCN2, RTL5, CATSPERZ, PAGE4, ITPRID1, ODAPH, CCDC27, KLF1, RTL9, PNMA8B,
GAGE10, ANKRD30BL, RAD51AP2, CABCOCO1, PF4, CCL25, ME1, SMCO4, NUDT4, NPY1R, BTBD9, CBFA2T3, PCDHGB6, GRID1, PLEKHA3, APEX1, ZFHX3, SYNDIG1, SGPL1, LONP2, ITGA9, ARMCX5, SOX11, KRT10, SEC31A,
TRPM7, TLE5, NFIA, DCTD, RPAP3, SHMT1, DDX6, PEX11A, PRPF38B, SOX5, NUDT4B, ZNF135, COX7B, CHD7, GALNT17, EPOP, POLR3GL, C20orf96, CCNJ, CAMTA2, ANKRD17, SZT2, USF3, DNAJC27, SS18L1,
FKBP1B, USP1, PID1, PCDH11X, TLCD3A, PTPRT, NAAA, DIP2C, AKAP9, TMEM178B, PCSK5, LYSMD3, AHSP, H1-3, GRIA4, SH3BGRL3, SMU1, IFFO2, NUDT21, TFPT, DET1, TXNRD3, BLM, FAM174B, GALNT16,
PTCHD1, NDUFS8, TXN2, ELP2, VLDLR, NAE1, TRIP11, TMEM98, POLR3G, CTTN, LRRC7, PDGFD, CCM2, PEG10, HTRA2, SLC29A3, MGST1, USP3

Decreased expression (160):
ADAM11, PDE6G, PKLR, RASSF6, MATN4, TNS2, THSD1, PROKR1, ZBTB9, FBXO32, SYCP1, COL6A3, CENPB, CERS3, CERKL, NIFK, DRICH1, DHRS1, DCST2, BMP2, PRCD, WNT5A, LRRC61, RLN2, FSCN3,
CYP1B1, C10orf90, REEP1, APOBEC4, C1QL2, H2BC26, HERC3, ZFYVE21, PDCD1LG2, TMEM190, UBA5, MRPS17, PPP2R2C, BGN, H4C1, ARHGAP40, GARIN2, TENT5D, GRIN3A, OPLAH, ANKRD65, ESYT3, CDH12, PRH1-TAS2R14, C11orf96,
KCTD20, POU2F3, MYT1L, ST6GALNAC6, RBP1, PEX11B, TMEM106A, NECAP1, PPM1A, TRIO, SEMA3C, CDC42BPG, E4F1, SORT1, PAK2, KANSL1L, C19orf12, GRB14, FERMT1, IFFO1, SLTM, ACOXL, VPS11, SCARB2, SACK1E,
HNRNPH2, ZNF555, RP1L1, SYNDIG1L, BMF, ANKRD13D, DCUN1D2, AKIRIN1, SYN1, STBD1, HYAL1, GPRC5C, ARHGEF28, RPH3A, SHISA2, HDGFL2, ZBTB14, ERCC8, RPL31, HUNK, NF1, PI4KB, TRIP4, SLC6A15, SLC16A1,
SEMA3E, PITRM1, MSH2, STMP1, EPB41L1, CYB5R4, VGLL4, VCPIP1, PATZ1, RAMAC, KLHDC3, LRFN3, CASR, CELF4, FHDC1, GNB1L, TCP11L1, RAB2A, MT1G, LDB2, ALDOC, ATP6V1E1, EOGT, GABRG2, TMEM101,
RPGRIP1L, TMEM240, SYNGAP1, KCNK17, PRLR, NUBP2, SERPINB9, ZNF507, KHDC1, LOC124904942, POMT2, ABAT, PTCD1, SEC14L1, PHEX, ZFPM2, SLC6A6, CASTOR1, GJB7, TUBGCP3, GAL, KLF16, SPATC1L, PHF21B, TJP3,
ZC2HC1A, RIPOR2, NUDT16L1, HSPA2, RASIP1, DDX1, FAM177A1, TBC1D7-LOC100130357, STXBP1, IARS2

Set: PDS5B
PDS5 cohesin associated factor B. This gene encodes a protein that interacts with the conserved protein complex termed cohesion. The cohesion complex holds together sister chromatids and facilitates accurate chromosome segregation during mitosis and meiosis. This protein is also a negative regulator of cell proliferation and may be a tumor-suppressor gene. [provided by RefSeq, May 2010] (NCBI Entrez Gene Database, 23047)
